Organism: Homo sapiens
Source: Enrichr library L1000 Kinase and GPCR Perturbations
Set type: genes differentially expressed after knockdown, knockout, mutation or overexpression of the named gene
Resource: https://clue.io/

Up-regulated or higher (300):
ZNF783 ACOXL HOXA2 PFKFB2 ZC3H7B PCDHGB6 TEX15 SEMA6A ZNF780B LRRC19 HMGN5 PPP1R17 ZNF471 NAG18 SKAP1 TSPAN2 IFT56 PTH CERNA1 SYCE1L NVL SPACA1 C9 MYOZ2 GDNF
SPTLC3 ZNF674 UBA3 AP4E1 SKI SLC4A10 RPS24 ANKRD36BP2 CSRP1 TRBV10-2 LCMT2 AGBL3 LINC00588 CD28 NEK2 THAP9 NPAP1 GLRA3 OR2F2 MYH1 TIGD6 PPY2P TJP3 ATF6 CEP162
RPE65 ZNF234 DDO ATG12 PDE12 DCAF13 ZNF205-AS1 YWHAZ VPS8 MYH15 KLF8 HTR7P1 KRT38 PCDH11Y DELE1 TAF11 TEP1 MC5R NACA ADAMTS20 XYLB MAGIX NPY2R HCRTR1 PDE6C
PRO2012 SERPINB3 FAM13C CLCA3P TMOD2 GPALPP1 BPESC1 EIF3M RPS14 HLA-DRB4 RPL13 MCF2 RPL9 NEB LOC100131510 AFAP1 RFXAP MUC3A KCNJ16 TAAR3P LOC100505960 RARS2 RPL17 HMMR PKD2L2
EDDM3A ZNF80 PPARGC1A LOC257152 DELEC1 CIRSR SP140L NMBR LILRP2 NRG2 DGCR6L CCDC144A GPR65 SPATA31F2P CNR2 BTN2A3P POU1F1 EID1 IFNA5 TAS2R9 SENP7 F2RL2 MPL CLCN4 SCAI
TRIO UTP25 TLL1 SNAPC3 ISG20L2 PSMA2 MYO7A GFOD3P HEXA-AS1 CFHR2 PDC CDC40 GLRA1 GOT2 PSMA5 GON4L MC1R FSHR TRMT44 KIF24 FOXJ1 LOC729799 MAGEH1 TRADD CDY1
KLHDC2 PCSK2 CFAP68 PARPBP RIT2 ARSF ECT2 HNRNPA3P1 IL2 PUF60 MGC4859 CA14 MYO7B MCF2L2 PPP4R2 LOC1720 BBS9 IL12B GRM7 SMIM2 ZNF355P CYLC1 RXYLT1 ITGB1 RPL7
MRPS18C CYP20A1 BTC KLHL7 RPS7 ADRA1B ZNF81 RAVER2 PDE4C LOC51145 STX2 MLNR OR2J2 VHL FCGR1A TRIM10 RRN3P1 HERC4 MRPS14 TDRD3 KLF12 STXBP3 CATR1 MORC1 MYH6
QTMAN GSC2 LOC81691 TMEM254 KIF5C ATP1B4 GCM2 ZKSCAN7 RPL5 TIMM17A ACSL6 SPATA6 OR2B2 SUCLG1 CHRNB3 LEFTY2 RMI1 GAS2 TEX13B TBC1D30 C8orf44 ADCY1 CYP2B6 NPHP1 PCDHB17P
FAM186A MIS12 MSH4 LOC57399 MAGEB4 SARDH CCDC121 H1-1 SPICE1 RPS3A ID2B AAMDC MGC13053 FOXD3 DNAJC28 GP5 RAD51 NIT1 SLC5A12 OR7E87P OR2W1 ZNF214 COL4A4 ATP5F1A ZNF223
PAPOLB DYRK2 IFNA16 CACNG1 PTPRJ ZNF614 ZNF507 IMPG1 MAP1LC3C MAPK13 PTTG2 POT1 CHRNB4 AMELX ACSM5 TCEAL4 OR6A2 SLA MROH9 FAABTP LTF FLJ21369 ARMC8 TMA7 OPRM1
BTF3P11 PCNA ZNF770 SMC2 HOXA5 NACA2 TRIM27 N4BP2L2-IT2 RAB9BP1 DCT FAM135A OBI1 PCDHA2 ZNF343 TNFRSF1A MTMR8 DOP1A DMC1 GLB1L GPR135 VN1R1 RBMXL2 IQCH MTMR7 SCN7A

Down-regulated or lower (300):
A1CF, ABCA7, ACADS, ACBD4, ACOX3, ADAM20, AHCYL1, AKR1C3, AMIGO2, ANKFY1, ANKRD12, ANKRD40CL, APH1A, ARFGAP2, ASAP3, ATAD3A, ATOSB, ATP1A3, ATP1B1, ATP6V1G2, B3GNT4, BBLN, BCL2L10, BEAN1, BIK,
BLVRA, BPGM, C14orf93, C2orf72, CACNA1S, CARD10, CATSPERZ, CAV1, CAVIN1, CCKAR, CCNL2, CD1C, CD44, CDK2AP1, CDK7, CDS1, CHST3, CLBA1, CLTB, CNGB3, CNNM1, COL18A1, COPS8, COPZ2, COX6A1,
COXFA4L2, CTCF, CUX1, CWF19L1, DCAF11, DDX41, DESI1, DIO3, DKKL1, DOCK1, DOCK9, DPEP3, DUOX1, EIF4ENIF1, ELAPOR1, ENOSF1, EPHX3, ERBB3, EVX1, FAM153A, FAM168A, FAM53B, FBXO21, FBXO42, FGF18,
FOXN1, FPR3, FUT5, FZR1, GALNT2, GDF15, GFRA3, GGCX, GJB3, GLRX, GNAI1, GOLGA1, GP2, GPA33, GPAA1, GPR107, GPR21, GREB1, GREB1L, GRK2, GSK3A, GTF3C2, GTF3C3, GTF3C4, GTF3C5,
GUCA1B, GUCY2D, H2AC4, H2BC10, H4C6, HIVEP3, HMCES, HOXA1, HSD3B1, HTR1D, IDS, IGFALS, IGHD, IHH, IL24, IL2RA, IL36A, INCENP, IP6K1, IRF7, ITGA10, ITGB4, KAT8, KCNQ1, KCNS1,
KCTD17, KDM4A, KDM4B, KIAA0040, KIDINS220, KLC2, KRT76, KSR1, LFNG, LGALS4, LHX5, LIN7B, LMO1, LOC100507284, LRCH4, LRP1, LSM5, MAB21L2, MAF, MAP6D1, MAPKAP1, MAPRE3, MARCO, MARK2, MARS1,
MBD3, MECR, MED27, MED31, MEPCE, METTL22, MFAP1, MGAT1, MMP11, MMP13, MMP14, MOGAT2, MRC2, MRM2, MRPS18A, MUC1, MUC8, MYO1A, NCOR2, NDUFA8, NEIL1, NFATC1, NFYA, NIPBL, NKIRAS2,
NPC1L1, NPFFR1, NPR2, NPTXR, NYNRIN, OR10C1, OR2S2, OR5I1, ORMDL2, P2RY2, PANK3, PAX1, PCBD1, PDCD4, PDCL, PDE6G, PDZRN4, PEX5, PGAP6, PGF, PHF7, PIGV, PKD2L1, PKLR, PKMYT1,
PLEKHF2, PLEKHH3, PLXNA3, POP7, PPP1CB, PPP1R2, PPY, PRKAG2, PRKCA, PROC, PRPF19, PSMC3, PSMC3IP, PTBP3, PTCD1, PTDSS2, PTH1R, RAB3D, RAC1, RALGDS, RASGRP2, RCE1, RGP1, RHBG, RNF11,
RNF121, RNF126, RNF8, RNPEPL1, RTN4, SCARB1, SCN1B, SEC24D, SEC62, SERPINH1, SESN1, SH3YL1, SHARPIN, SIDT2, SLC12A4, SLC12A9, SLC13A2, SLC35C1, SLC4A1, SLC52A2, SLCO2A1, SMARCC2, SMPD1, SNX16, SNX7,
SOCS3, SPINK1, SPRR3, SPSB3, SPTBN2, SPTBN4, SRC, SSTR1, STK11, SUPT6H, SYNJ2, TAAR5, TACC1, TACC2, TAL1, TBC1D13, TCP11L1, TMCO1, TMEM127, TMEM131L, TMEM80, TNFAIP1, TNK1, TNKS2, TOP3A,
TP53I3, TPP1, TPRA1, TRIB3, TRIM36, TTC23, TUBA8, TUBGCP2, TXN2, TXNRD1, UBA7, UBE2I, UBE4B, UBOX5, UFSP2, USP11, VENTX, VWA7, WDR4, WNT4, ZBED5, ZC3H11A, ZFYVE21, ZNF408, ZNF536

Set: MAP3K5 knockdown 96h A549
